Organism: Homo sapiens
Source: Enrichr library LINCS L1000 Chem Pert
Set type: genes differentially expressed after treatment with a drug or compound
Resource: https://clue.io/

Up-regulated or higher (101):
CHRNG, AMDHD2, NOX1, OR10J1, TGM2, NSUN6, DPM3, KIF17, IGFBP2, GART, CFAP298, DCAF11, KIF22, DDX27, OXA1L, TCF3, BLK, ITGB4, ZWILCH, ATOSB, AAGAB, ATAD2, ITIH4, TMEM63A, ZSWIM1,
BRAP, LHFPL6, FZD1, DPYD, DPY19L2P2, CENPS, LMX1B, GM2A, PIGF, PTPRC, PROM1, MARS1, HHEX, ZSCAN2, KLK13, DCAF6, BCR, ACOX1, BHLHE40, ERC2-IT1, APOA1, SHTN1, TOX4, SMARCA4, TBC1D1,
KPNA3, HCG4B, BRD3OS, ADCY9, APOC4, NR0B2, NPAS1, ADCK2, IL27RA, NRP1, ZSCAN18, PDIA6, PDPK1, TGFB1, RAD51C, ARHGAP26, DRD1, NPM1, OGDH, PLGRKT, NPAS2, CDK16, CYP51A1, MYDGF, NFX1,
ICE1, DNPH1, BMP3, ADAMTS7, ZSCAN5A, ANAPC5, KLRC3, CASP1, PARP2, IL12A, IGFBP1, ALDH3A2, ZNF148, NOS2, AMACR, SEC63, ATP2B1, NPM3, KCNG1, IFT81, ADSL, CBFA2T2, ASAP3, IL11RA, NRF1,
TMEM258

Down-regulated or lower (111):
- DUSP6 (dual specificity phosphatase 6)
- PPP1R17 (protein phosphatase 1 regulatory subunit 17)
- IGF1R (insulin like growth factor 1 receptor)
- LHCGR (luteinizing hormone/choriogonadotropin receptor)
- NQO2 (N-ribosyldihydronicotinamide:quinone dehydrogenase 2)
- DDX4 (DEAD-box helicase 4)
- SCP2 (sterol carrier protein 2)
- HTATSF1 (HIV-1 Tat specific factor 1)
- SLC30A10 (solute carrier family 30 member 10)
- SRGN (serglycin)
- SPN (sialophorin)
- APOC1 (apolipoprotein C1)
- BLOC1S1 (biogenesis of lysosomal organelles complex 1 subunit 1)
- H2BC8 (H2B clustered histone 8)
- IL6ST (interleukin 6 cytokine family signal transducer)
- SLC35A1 (solute carrier family 35 member A1)
- C5 (complement C5)
- RNASEH2A (ribonuclease H2 subunit A)
- COG7 (component of oligomeric golgi complex 7)
- TANC2 (tetratricopeptide repeat, ankyrin repeat and coiled-coil containing 2)
- STAT5B (signal transducer and activator of transcription 5B)
- SOD2 (superoxide dismutase 2)
- NRIP1 (nuclear receptor interacting protein 1)
- ZNF586 (zinc finger protein 586)
- IGHM (immunoglobulin heavy constant mu)
- CCP110 (centriolar coiled-coil protein 110)
- PLS3 (plastin 3)
- RPN1 (ribophorin I)
- SLC38A7 (solute carrier family 38 member 7)
- SLC35E2A (solute carrier family 35 member E2A (pseudogene))
- XK (X-linked Kx blood group antigen, Kell and VPS13A binding protein)
- FSHR (follicle stimulating hormone receptor)
- FKBP4 (FKBP prolyl isomerase 4)
- PLSCR4 (phospholipid scramblase 4)
- SPPL2B (signal peptide peptidase like 2B)
- STUB1 (STIP1 homology and U-box containing protein 1)
- CD7 (CD7 molecule)
- PODXL (podocalyxin like)
- BSPRY (B-box and SPRY domain containing)
- ENTREP3 (endosomal transmembrane epsin interactor 3)
- MAP2K5 (mitogen-activated protein kinase kinase 5)
- GABRG2 (gamma-aminobutyric acid type A receptor subunit gamma2)
- BCAR3 (BCAR3 adaptor protein, NSP family member)
- ARFRP1 (ARF related protein 1)
- BBS4 (Bardet-Biedl syndrome 4)
- KLHL21 (kelch like family member 21)
- ADAM11 (ADAM metallopeptidase domain 11)
- ATP2C1 (ATPase secretory pathway Ca2+ transporting 1)
- LAMA5 (laminin subunit alpha 5)
- AZGP1P1 (AZGP1 pseudogene 1)
- CACNA1I (calcium voltage-gated channel subunit alpha1 I)
- ERC2 (ELKS/RAB6-interacting/CAST family member 2)
- AIM2 (absent in melanoma 2)
- ARIH2 (ariadne RBR E3 ubiquitin protein ligase 2)
- HES1 (hes family bHLH transcription factor 1)
- MELK (maternal embryonic leucine zipper kinase)
- ARID4B (AT-rich interaction domain 4B)
- DNAJB4 (DnaJ heat shock protein family (Hsp40) member B4)
- PLXNB1 (plexin B1)
- SLC29A1 (solute carrier family 29 member 1 (Augustine blood group))
- EED (embryonic ectoderm development)
- FAM193A (family with sequence similarity 193 member A)
- AICDA (activation induced cytidine deaminase)
- GNPDA1 (glucosamine-6-phosphate deaminase 1)
- SIKE1 (suppressor of IKBKE 1)
- SSTR3 (somatostatin receptor 3)
- VEGFA (vascular endothelial growth factor A)
- HSPH1 (heat shock protein family H (Hsp110) member 1)
- ELF5 (E74 like ETS transcription factor 5)
- DBH (dopamine beta-hydroxylase)
- HESX1 (HESX homeobox 1)
- POP5 (POP5 ribonuclease P/MRP subunit)
- HIF1AN (hypoxia inducible factor 1 subunit alpha inhibitor)
- CHIC2 (cysteine rich hydrophobic domain 2)
- SLC38A6 (solute carrier family 38 member 6)
- CEP131 (centrosomal protein 131)
- CRB1 (crumbs cell polarity complex component 1)
- DNAAF2 (dynein axonemal assembly factor 2)
- ANKRD10 (ankyrin repeat domain 10)
- CENPC (centromere protein C)
- SRPK3 (SRSF protein kinase 3)
- SLC3A2 (solute carrier family 3 member 2)
- SESN1 (sestrin 1)
- MMP2 (matrix metallopeptidase 2)
- NOP16 (NOP16 nucleolar protein)
- ANKHD1 (ankyrin repeat and KH domain containing 1)
- SLC22A1 (solute carrier family 22 member 1)
- DBI (diazepam binding inhibitor, acyl-CoA binding protein)
- RPL18 (ribosomal protein L18)
- ANKRD36BP2 (ankyrin repeat domain 36B pseudogene 2)
- RFPL2 (ret finger protein like 2)
- DDR1 (discoidin domain receptor tyrosine kinase 1)
- SNAPC3 (small nuclear RNA activating complex polypeptide 3)
- SYK (spleen associated tyrosine kinase)
- GDI2 (GDP dissociation inhibitor 2)
- PCM1 (pericentriolar material 1)
- ANPEP (alanyl aminopeptidase, membrane)
- PLP1 (proteolipid protein 1)
- CHTOP (chromatin target of PRMT1)
- ADSL (adenylosuccinate lyase)
- PSMB10 (proteasome 20S subunit beta 10)
- PLXNA1 (plexin A1)
- GRIK1 (glutamate ionotropic receptor kainate type subunit 1)
- PLVAP (plasmalemma vesicle associated protein)
- BECN1 (beclin 1)
- CAT (catalase)
- PLXDC1 (plexin domain containing 1)
- PLSCR2 (phospholipid scramblase 2)
- C3 (complement C3)
- POLR3F (RNA polymerase III subunit F)
- TWF2 (twinfilin actin binding protein 2)

Gene list: CPC006 CORL23 6H-ag14361-25.0
